SLC5A3
Homo sapiens, CM4AI KOLF21J CRISPRi Gene Perturbation Atlas, Harmonizome

Up-regulated genes (245):
CASP4, C16orf78, ABCB1, CTRL, SCGB1A1, TXNDC15, TP53AIP1, KHDC3L, C5AR2, PCLO, EVPL, NLRP10, PCDHGA3, TBX10, CD248, RPL26L1, EBF3, ASB12, PRSS21, HNRNPH1, SPMIP3, MAFA, TTC1, TUBB, SLC17A8,
ZNF487, PRRT1B, PLAAT2, ZNF628, LOC124902694, DNAI2, GABRB1, CLDN34, RBM46, IFT70B, COBL, EFHB, LMOD2, LILRB3, SERPINI2, CLU, TNR, TAS2R4, LGALS14, LY6H, RPS11, DMBX1, PUF60, HGD, AKR1D1,
SNX22, LRRC66, QDPR, CHRNG, DNAH6, DTNA, AQP7, SCG3, ARHGDIB, PKLR, OR56A3, SLC22A9, NSG2, TLE6, KCNA2, WDR38, RTN4RL1, PPP2R2B, SPINK6, FAM209A, RIPK3, TCEAL1, RNF227, MAOB, MPEG1,
CPLX2, ERVV-1, MSX1, CCDC28B, ROM1, ATP6V0D2, ZNF821, DRP2, AWAT2, USP26, MS4A13, LRRC15, CARD18, NOD2, CLCN1, CAPN14, ANKRD34A, OR52N5, SRRM3, BOLL, TCF3, SIDT1, OR51M1, PCDH20, RGS11,
SPMIP10, GREM1, TESPA1, CRYGB, FYB2, CYP2F1, ANXA2R, CRHR1, PRR22, KANK2, IL17C, C10orf105, SCML2, PARVG, PDCL2, CLEC2A, ZFP92, H4C12, COL17A1, ARRDC2, P2RY11, NAA11, FOXO4, SEL1L2, SASH3,
OR9Q1, RUNX3, FHL2, NCF2, TNIP3, ADIRF, TRIM16, OCA2, PCDHGA5, ZNF835, ATAD3C, ART3, UNC13B, SLC2A7, CSNK2B, TEX101, SIM2, NLRP1, PTGDS, YWHAB, TRHR, C13orf46, LRR1, SIGLEC11, EMILIN1,
XK, C1orf87, CD5, MUSTN1, TIMP2, TCP11L1, ST8SIA4, RBM44, TFEB, KCNJ2, NPIPA9, RPL3, HIGD1B, LCNL1, OR2A14, ALOX15B, SCYL1, MEPE, CCDC87, EPHA5, GINS4, CD164, FAM3B, FLRT3, PDE11A,
CAMK1G, GIPR, LYPLA1, PTP4A1, PLPP4, ALG10B, ACSL6, GCNT3, NPIPA7, DPF3, STYXL2, DUSP29, TEX13A, RPL41, SERF1B, RTBDN, GREP1, IMP4, RNASE9, NPNT, SMIM41, ARIH2, BMP8B, NXPH4, CD34,
KLHL22, CDH5, HCST, AKAP14, GET4, MYOT, PARP3, WNT4, CPA2, ERFE, FFAR4, TREX2, ARG1, HPGD, ADCK1, SH3YL1, SPACA6, CRLF2, GSTT2B, PLA2G4A, PCDHA6, GLA, DEFB134, CLNK, NCAPG2,
LNP1, PTPRQ, HYI, TNS4, DMRTC1, FAM81B, MFAP4, AHSG, CCL25, UNC5A, HBA2, TMEM107, TIAM2, ENPP4, RNF39, TMEM215, CFAP74, SOWAHB, OR52N4, NFAM1
